Set: CPC007 HT29 24H-trichostatin a-10.0
Species: Homo sapiens
Database: Enrichr library LINCS L1000 Chem Pert
Set type: genes differentially expressed after treatment with a drug or compound
Resource: https://clue.io/

Up-regulated or higher (208):
TAF1A, XK, PLS1, MAPKAPK5, CRH, CDK13, CCDC59, CDC14A, ZNF813, DKK3, CDC5L, ZNF492, KDM6A, DDX42, ANXA11, SKP1, PAGR1, CPNE6, MAP3K4, PMM2, GP6, AVEN, CDC20, FBXO24, KYAT3,
ANO1, HSPH1, CCDC177, ADCYAP1, ARHGAP28, CALM1, GHR, BFSP2, CRLF1, CEP104, FBXL14, DDX27, KIT, RMC1, CCND2, AK2, CYP39A1, GUCY1B2, PPP2R3B, ALAS1, GRM1, ITFG1, FZR1, ABCD1, C5,
ODR4, HK2, ASCC3, ITCH, BEST2, ZNF91, DNMT3L, NOTCH1, CAPG, CSAD, CLEC16A, FAM182B, MIA2, TADA3, EDEM3, FZD9, CRISP1, IKBKB, CD44, APLP1, COPA, ZNF586, CEP68, ANKRA2, IFT122,
APBB2, ZNF83, ADH5, CS, GK, CLU, ETV2, CCNA2, DDX19A, STK10, TRIM2, DSG2, C11orf71, BTF3P11, DICER1, CPN2, CBLL1, DTX2, ENDOU, AOX1, CDS2, GUCY1B1, INTS9, CPNE3, DPT,
COL18A1, COPS7B, ZNF821, CBFA2T2, RETREG2, APLNR, CMPK1, AKR1C2, COPS8, BMAL1, DECR2, ARHGAP11A, PACSIN3, PRCP, CD58, NBR1, BIRC2, LAP3, KCNH6, WWC2, BCL7C, FAS, HSPA1L, EMG1, EI24,
ERBB3, ASB4, TCP10L3, P4HA2, MTF2, KIAA0753, CDO1, FOSL2, HLA-F-AS1, GADD45A, ANO2, ANKMY1, DPM2, CAPN10, SLC17A7, ATXN2L, RAB3GAP2, NCR3, MTMR7, PPBP, SLCO5A1, AKAP1, B9D2, KLHL26, ARF4,
PLPBP, CCDC144A, CAPN9, FAM168B, VCAM1, PPIG, DST, TEDC2, GALR2, HAB1, EEF1E1, CALU, PNP, IL17RC, CCNA1, FN1, DAPK1, ELK1, CTNNA1, BAX, GNL3L, CASP1, CA12, ANP32A, CDKN2A,
GTF2E2, ADAM20, APOE, GSC2, COL1A1, PTGES, KCTD13, LDB1, DYRK2, EPHA3, CFH, AKAP10, MEIS3P1, BBX, ARSD, ARHGDIA, GNAI3, MARS1, NAP1L1, FRS2, CCKBR, FAM174C, ACAT2, COPZ1, CACYBP,
FAM53C, DHRS12, DR1, CASQ2, CACNA1D, MAP2K2, ATAD2, ENSA

Down-regulated or lower (199):
NOC2L, FKBP1A, GUF1, NUP133, FBXO42, FAM13A, RAC2, MNAT1, AIF1, HSD17B11, FXYD7, CLOCK, STAT5B, CDKN1C, CCL5, ABHD17A, DTNA, CENPE, SOX11, ACTB, DPF2, DIRAS3, ACTR5, DDIT4, TSPAN3,
DEGS1, SPTAN1, FEV, ADRB3, CTRB2, EXOSC4, DIPK2B, VPS72, DCAF8, HAVCR1, ATRX, CDKN1A, FBXW4P1, NMT1, AKR7A3, HS6ST1, ELK4, TMCO1, FGFR2, CLSPN, CD6, H3C8, KHDC4, JPT2, EBP,
GRIN1, CDC14A, NIPSNAP1, VAV3, UBE3C, ARID4A, EFCAB11, AP1S1, HMG20B, CBS, MVB12B, ARHGAP25, PTPRO, MSH6, DMAC2L, SLC25A46, CD209, FOXD2, CPSF1, CNOT7, HMBS, CDC42EP2, NR3C1, BLK, ADAM5,
GFPT1, CDHR1, FERMT2, EXOSC2, GART, EED, COBLL1, EIF2AK1, URI1, MYL9, ZNF148, CTRL, GAS2, ZNF589, DNAH17, EPHA3, ALDOA, DAXX, CDX1, METTL4, DDX3X, GPR25, ALX3, MAPKAPK2, DMD,
DUSP4, BLCAP, NPRL2, FBLN2, ASMT, EIF4A1, EPAS1, BEX4, BBS9, ENAH, CLXN, CDV3, NUS1P3, CAD, BICD2, RBM48, ADGRE3, CYB561, CBX3, ASIC2, ERLIN1, BCR, ACTN4, NUDT21, BBIP1,
SMNDC1, TCERG1, LBP, CDC123, DPP6, PSMD10, CMKLR1, CAMK2G, HILPDA, DSP, AMPD1, DGKA, TSPAN4, SH3BP5, SMAD3, CASKIN2, CD47, GOLIM4, KDELR2, ACVR1B, MYO1F, AKR1C1, ARHGAP26, TMEM50A, ATP5MG,
TXNL4B, KCND3, FDFT1, CDC16, GAP43, UBE3B, RAI14, BMP1, RECK, AZI2, TCF3, GABRP, MYBL2, ATP6V1D, AMPD2, COA1, AVPI1, CLEC1B, PCM1, GM2A, CROCC, PUM2, CRYZ, MRPL19, GLUD2,
EXTL3, TEX264, CES3, CDK5RAP3, CAP2, ATP4B, EFCAB14, ZDHHC6, GATA3, CCL18, CRIM1, DPYSL4, NOS3, BRAP, HSPB1, RPAP1, ADAM28, HFE, NRAS, EIF1AX, CEP57, AMD1, DCLK2, EHMT1
